# Cell-essential genes in RVH-421

Organism: Homo sapiens
Source: BioGRID ORCS
Library: Avana (CRISPRn, knockout, Cas9)
Format: Pool, negative selection
Genes scored: 17670
Analysis: CERES
Hit criterion: Score.2 (FDR) < 0.05
Study: Meyers RM (2017), PMID 29083409

To identify gene hits at an FDR < 0.05, ORCS estimated FDRs for the CERES Avana dataset using customized gold-standard positive and negative sets of genes. The custom positive set included genes essential in at least 90% of cell lines in both the CERES Avana dataset (PMID:29083409) and the 10 lines included in Bertomeu et al. (PMID:29038160). The custom negative set included genes essential in zero cell lines from one of the two datasets and in <=10% of the other dataset.

Hits (1760):
RAN RPL37 PSMB3 PSMB6 PSMD14 RPL12 PSMD7 RPL23 KIF11 TBC1D3C SARS1 DPAGT1 MYC RPL9 BUB3 POLR2J RPS11 PSMA3 CDC123 EIF2S1 YRDC SFPQ SNRNP200 RPL4 RPS20
POLR2L EEF2 SNRPB RPS13 RPS9 VPS25 FARSB UTP4 LUC7L3 PSMB4 AIRIM SNRPF WDR43 CHEK1 PSMA6 RPL11 KPNB1 CDC20 ATP6V1B2 SS18L2 TRMT112 CCT3 RUVBL1 ATP6V0C SMU1
CDCA8 VCP UTP15 SBDS POLR3A RRM2 MED30 MASTL CDC16 NIP7 COPB1 NEDD1 CDK7 FBL FAU RACK1 PAFAH1B1 ATP1A1 YARS2 HNRNPK CCT4 RNGTT SNRPE RPS8 PSMA1
CDK1 MAK16 PCNA ATP6V1A PSMD3 SUPT6H CDC45 SF3B4 TCP1 PSMA5 WEE1 RBM25 WDR82 RPS29 SF3A1 CLTC HEATR1 SRSF7 LSM2 ANKLE2 DNAJC17 PRPF8 NSF PDCD11 TBC1D3H
RRM1 WDR75 RPL24 NACA DHX37 RPLP2 TXNL4A WBP11 PRELID1 XPO1 BUD23 RFC2 PSMA2 CHAF1B RPS15A GINS2 DBR1 PSMB5 DDX49 SRSF2 PRPF38B SNRPD1 ATP6V1F POLR1C ZMAT2
PSMD6 CDC5L SRBD1 HSPE1 CPSF4 INTS9 TIMELESS TARS1 SF3B5 SNRPA1 SF1 SBNO1 SF3B1 RSL24D1 GSPT1 COPB2 CNOT3 TAF6 GTPBP4 SDE2 DONSON RPS17 ESPL1 SPC24 RPS16
INTS3 RPL7A ELOB PDCD2 BUD31 NELFB DAD1 MCM2 TSR1 PPWD1 POLR2A RPL32 RPL27 TRNT1 XAB2 DDB1 CENPW ZPR1 ETF1 RPL31 RACGAP1 RPAIN NCAPD3 POLR2I CDC42
RPL27A ATP6V0B UTP20 EIF2B3 USP7 RPLP0 ATP2A2 MTBP RPS6 SCAP HAUS5 KIF18A DDX56 NOL10 RPL14 EIF3E PCBP1 CCND1 PSMC5 ORC6 KIF18B TINF2 PSMA7 RBM8A NCBP2
RPL10A BRF2 XRCC6 MARS2 HYOU1 SOD2 LRR1 TXN ZNF830 TOP2A RPL19 MDM2 USP5 RPA1 ATP6V1G1 DUT WDR74 DNAJC9 SF3B3 OSGEP RUVBL2 DTL RPS3 LSM8 PRPF38A
NUP43 ELP5 RPS25 ITGAV RAD9A NCAPG NOC4L CDC27 IMP3 RPL17 RPA2 NUS1 RPL6 RNPC3 EIF3G AFG2B GUK1 EIF4A1 RPL7 PPP2R1A POLR2D FERMT2 EIF1AD POLR1F GARS1
RBM22 HAUS1 TUBB PRPF19 PSMD4 PPP6C LTO1 SUPV3L1 NOP56 PAK1IP1 DNM1L SOX10 RCC1 DYNLRB1 KIF23 EIF3CL AARS1 FOXD4 RRS1 SEC61A1 RPP40 DDX55 YARS1 DTYMK PFDN2
ESF1 ALG2 RPS19 PELP1 MMS22L NHLRC2 PSMG4 SYS1 GEMIN5 PMPCB BIRC5 DHX33 EXOSC8 SNAPC1 HSPA5 CDAN1 PRPF31 ST20-MTHFS DHX15 HNRNPH1 XRN2 LETM1 SMC3 RPS12 NOP16
MED11 ISY1 POLR3H ACTL6A MCM3 SF3A2 SOD1 POLE2 RBBP5 RPL23A INTS11 NUP85 RPAP1 WDR18 RPS24 CHMP6 MCM5 MRPS11 RFC3 TNPO3 KARS1 SRP14 CDC23 PMF1 CDC7
HMGCS1 SMG1 SNRPD2 EIF5 RPL8 CHMP4B TTC27 BMS1 POLR2E PCBP2 PSMD12 NVL ACTR2 NFS1 DDX10 CHCHD1 BRAF HSPA9 SNIP1 CCNA2 CTCF SMC2 DHDDS AURKB PPA1
VPS41 RPL18A TERF2 CENPK UBL5 RPL18 SON POLR1E NOC3L NIFK ELP1 SPC25 NUP133 EIF3A FCF1 MCM4 POLR3K DYNC1H1 IPO9 CEP43 RPS28 PTPN23 KRR1 RPP30 TUT1
ECD RPS3A ZBTB11 ZNHIT2 BRIX1 NDUFS5 EIF3B CRKL UFD1 PSMA4 GPN2 WDR5 TRIAP1 TAMM41 KTI12 POLR2B CRCP PUF60 SUPT5H RRN3 PSMD2 DUSP4 NOB1 POP5 NEDD8
RARS2 MED8 NDUFB6 NXF1 MIS18A DNM2 CIAO3 EIF6 PLK1 STAMBP ANAPC2 RRP12 EEF1A1 CNIH4 DDX41 PHF5A POLR2C THAP1 RPS18 INTS5 H3C15 EPRS1 CPSF1 HNRNPM MARS1
CFAP298 NOL6 NUP93 ROMO1 PCF11 MRPL43 HAPSTR1 CDT1 PPP1R2 RPS14 NOP9 TIMM10 ARCN1 ALG11 GMPS LONP1 PWP2 SF3A3 NFYB MTOR NUP160 DARS1 BYSL POLE PSMD13
PRMT1 COPS6 SAP30BP NDC80 PRIM1 RPN1 RAE1 VHL MTREX PAM16 RPL35 RAD21 UBTF NUDT21 TUBGCP2 TRAPPC1 NMD3 BUB1B LSG1 PGD ANKRD20A2P PRC1 DHX8 TRRAP EMC3
TRAPPC4 GINS1 IARS1 GPN3 XPO5 COPA TPR SRSF3 PPP2CA HARS1 MPHOSPH10 EP400 SF3B2 PDRG1 TMED7 RPL13 NOP2 FNTB GTF2B MRPL33 TFRC TERF1 INTS12 UTP3 SNU13
USP36 RBM17 FBXO5 SNAPC5 TAF1C RPP21 SASS6 CCT2 ILF2 KIN PSMC3 CHMP5 DPH3 MRPL49 RPL3 CHD4 MRPL21 ACTR8 SEC13 SLC39A7 NCAPG2 MAPK1 AK6 U2AF1 MDN1
RPL36 MVK YKT6 RPE SPOUT1 RPAP2 PTPA AQR KANSL3 CHERP NFYC EXOSC10 MRPL57 SNRNP27 LRPPRC NOP58 HDAC3 PRPF3 CYCS INTS7 SMC4 IK USP8 U2SURP SNW1
MFAP1 EXOSC4 LYRM4 CYC1 SSRP1 CIAO2B POLR1A MCM7 POLR2K CWC22 PKM CDK9 TLN1 EBNA1BP2 AURKA IPO13 LCMT1 EIF3M TAF5 PSMC6 COX7C MRPS21 COPG1 CNOT2 ATP5ME
DMAP1 PFDN6 RABGGTB MRPL15 STRAP COPS5 PHB2 IARS2 CRNKL1 TICRR TONSL SAP18 PPP4C EIF4A3 SMN2 COG3 CDC6 TOPBP1 CCNH NAT10 URB1 RGPD6 CHAF1A RPL15 DDX21
NUP205 SNUPN EFL1 EIF2B2 EMC7 CARS1 SRFBP1 MAT2A NDUFA8 ERH TBCB PRPF6 GRPEL1 PPP1R12A IMP4 ARL2 CKAP5 SLU7 WDR55 SNRPG INTS1 PSMG3 ZNF207 RMP64 NUF2
RFT1 ANAPC11 RPP14 SNRNP25 RPS27A PMPCA NDUFAB1 RBBP8 HARS2 MCMBP VARS1 GPN1 POLD3 KLC2 BUD13 ATP5F1B CENATAC PSMB2 DDX42 MRPL18 SEH1L RPS5 MRPL41 PSMC2 NAA50
WDR7 RBM19 MRPL53 WDR3 TOMM22 URI1 TANGO6 PPAN NELFA PSMD1 RSL1D1 MRPL10 RPS2 IPO7 SNRNP70 NLE1 RAC1 PDS5A TRAPPC3 SNRPC PTCD3 CCNB1 EARS2 EIF3I HAUS3
UBE2M POTEG HNRNPC MAU2 NOL9 ISCA2 CHMP2A WDR77 LSM7 RHOA EXOSC1 GINS3 NARS1 CDK6 POLR1B DDX23 NUP88 MED6 MMS19 SDHD RCOR1 UMPS NCBP1 RABGGTA IRF4
CLNS1A MCM6 WNK1 PPP1R8 SART3 EXOSC6 SPCS3 729574 PRMT5 NDUFB10 SRSF11 KRI1 DDX27 EEF2KMT ALG14 FMC1-LUC7L2 DDX18 RIOK2 ALDOA VPS13D NPAT COX17 EFTUD2 TSPYL5 CSNK2B
PSMG1 HMGCR ORC1 SRP54 SACM1L ELP3 WARS1 RPL38 GGPS1 DDX47 FAM25G MRPS23 TUBGCP5 TRPM7 PFN1 DHPS ATR CIAO1 UQCRFS1 POLR3B PABPC1 TRAPPC8 RPL5 MOCS3 ANAPC4
DYNC1I2 GJA3 ZNG1B POLR2G NUP153 TOMM40 EIF4E CDIPT RRP15 ARMC7 YJU2 MRPL17 CEP131 DDX24 KRABD5 NRF1 WDHD1 HINFP MRPL14 CDC37 PRPF40A ARIH1 EWSR1 UQCRH TAF7
SENP6 U2AF2 FEN1 AHCTF1 HNRNPU NOTCH2NLA GAPDH HYPK RPSA FAM86B1 WDR12 HAUS6 SAE1 LARS1 PTK2 THOC7 UBR4 FGF10 PCID2 MRPL32 TOP3A SPATA31A6 DCTN6 TKT POP7
QARS1 CMPK1 RBAK-RBAKDN ZC3H8 MST1 STRN HAMP NAPA JAZF1 AFG2A GMPPB NRBP1 ARGLU1 COPZ1 SYF2 TBCC VPS33A NUDC ILF3 MRGBP PKMYT1 NUTF2 PTPMT1 RPA3 VMA22
CPSF2 INO80 GOLGA6L1 NUP155 GINS4 PYROXD1 DR1 ATP5F1C RNF14 INTS6 THOC3 PSMD11 INCENP NFRKB UPF2 NSMCE3 CSE1L SART1 VPS51 SMNDC1 OR1J1 TPX2 YBX1 TGFBRAP1 RPL34
DCLRE1B GTF3A PWP1 RPF1 TAF12 CDK4 NUP98 CTPS1 NUDT4 EIF4B MRPL20 PLK4 ZBTB35 LSM6 SNRPD3 SNRNP40 VIRMA FXN ATL2 AQP7 ZNF492 OTOP1 GTF2E1 RPS15 EIF3F
DCTN2 PGS1 MVD TBCA CACTIN PRORP MRPL39 ECT2 MYO1H RPLP1 H2BC13 NDUFA2 MED17 SLC25A3 METAP2 RAD17 CCDC86 TSG101 SLC7A5 CNOT9 TSFM HSPD1 BRD4 COPE VPS28
CINP CCT5 PSMB1 CHMP3 ELP2 CSTF1 AAMP NPLOC4 PLA2G10 MRPL16 CENPE GLRX5 CUL1 EXOSC7 MNAT1 CHTOP DIS3 CSTF3 CTDP1 KAT8 ALG1 BARD1 UTP23 ATP1B3 EXOSC2
CDC73 LAMTOR4 CDCA5 PHAX PSMC1 RHOQ MLST8 TICAM2 TMA16 TRAPPC11 TFAM GALP KANSL2 HSPE1-MOB4 ELP6 UPF1 CAD CCT6A INTS4 VMA12 RNMT POLG2 ISCU AKIRIN2 SOX9
NAA25 DDX54 THAP11 SNRNP35 ZNG1C TUBGCP4 RBM48 SHQ1 H2BC11 PPP1R10 CDK2 PHB1 OR4F4 SRRM1 TTC1 COA7 PPP2R3C GNL2 SCD MTPAP SLC7A6OS NRDE2 NPIPA1 TUBG1 CTU2
PET117 RPL17-C18orf32 NUCB1 RUMY2 SEM1 NBPF3 SRP72 DICER1 MYBBP1A YEATS4 NOL7 MED18 RPS23 UQCRC1 LSM3 TOP1 WDR48 BOP1 ANKRD17 ADSL NDUFB4 PSMG2 RNF4 CENPN EIF2B4
SMG6 MRPS6 PPIL4 CCT8 UBC IFT70A MRTO4 PIK3C3 PABPN1 ZFAND5 GTF2A2 MRPL37 GTF2H4 GLE1 MAP2K2 MRPL27 VMP1 UFM1 RPL41 TSEN2 OR2T3 VPS18 SETD1A MRPS5 COQ4
RRP1 NDUFS2 RPL37A SNAPC2 DIDO1 SLC38A2 NKAPD1 SLC35B1 CUL2 LAMTOR2 NUP107 C19orf53 NOP10 COX10 CENPA AMD1 MED22 PPP6R3 ARGFX PC TAF3 MIS18BP1 MRPL38 TBC1D3B SPDL1
ZSCAN20 EPC2 DDX11 MRPS24 OR7D4 ATP5F1D NBEAL1 ADNP NOP14 RIOK1 PPM1E MRPL2 AP2S1 CLP1 SNAPC3 IPO11 ELL ABCF1 GBF1 POLR2F TAF8 PSME1 EXOC8 GCN1 OSTC
CLSPN OIP5 EGLN1 EMC4 URB2 WASHC3 DENR RFC5 SEC61B PDE4DIP PDCD6 TARS2 FASN CEBPB UBAP1 MAX CAPZB ASB4 PDAP1 SDHC SCFD1 NDUFA6 CEBPZ RPAP3 SFSWAP
STIL RPF2 INTS10 CHCHD4 RPL36AL NDUFC2 MRPS22 MRPL4 DDN COX4I1 SUPT16H METTL16 MRPS26 GEMIN4 NUP214 DNAJA3 ALG1L1P MRPL46 TPI1 POLE3 CEP192 OLFML3 TIMM13 KIF2C ILK
PNPT1 SNAI2 RBM39 MRPL28 BCAR1 BRCA2 RPL26 SMG5 GOLGA8K PPP2R2A QRSL1 RPS7 TARDBP BANF1 EIF2B5 EPN3 PYM1 SYMPK NIPBL CCDC174 VPS37A NOL11 POLR2H EXOSC3 GRWD1
NDC1 ICE1 CLCC1 PSD4 DCTN5 H2AC12 XRN1 TRIM49C ELOA3BP NHP2 SLC39A10 NDUFA10 MSTO1 TMEM258 COX5B SDHB CHMP1A PRPF4 NCAPD2 SRCAP SRSF1 CIAPIN1 TSEN54 POGZ UTP18
TEX10 RICTOR NOL8 BCLAF1 CFD TUBB8 ABCE1 GFPT1 HUS1 ADRM1 CHORDC1 KRT10 COX18 TAF10 ANKRD36 TTF2 SEC61G TRMT10C SRF SINHCAF AATF RMI1 UQCRC2 BRF1 SARS2
XRCC5 RRAGA AGAP6 NDUFB9 MRPL35 RPUSD4 IPO5 ATP5MF EIF1 NAA15 TM7SF2 UGCG KMT2D YPEL5 LRRC37A3 CDK11A ELAC2 CWC27 AARS2 TUBGCP3 CDH2 FOXD3 EIF5B LLPH SCAF1
AKIRIN1 ANKRD11 GTF3C2 ZNF559 NOL12 UCHL5 RTF1 RAB1B ZNHIT6 SEC63 MRPL55 POLR1H SSU72 TIPRL MAD2L2 BTF3L4 LAMTOR3 GRSF1 NDUFS8 FRG2 THOC1 UBA2 PPIA AHCY MRPS34
DDX20 PPP4R2 TMED8 GALE SLC25A10 OR8D1 MIPEP COP1 BORA ANAPC15 LPAR2 SDHAF2 EMC1 MRPL36 DPY19L2 USPL1 MED1 GEMIN6 ZNF468 NOPCHAP1 BRD2 SNAPC4 ATIC DDX51 GTF2H1
FPGS SKP2 TFAP2A DNAAF10 DUSP10 NUCLEOLIN POLD1 DCTN3 MED26 NSA2 NDUFAF3 UPK3BL1 CHCHD2 WDR70 EIF2B1 NDUFB7 IFITM2 EXOC5 DDX59 KRTAP4-2 MRPS31 ATP6V1E1 ZBTB17 RNF8 DPM2
TMEM201 BAP1 RANGAP1 CWF19L2 ATF4 POU5F1B SNF8 CDCA3 DDOST NSL1 PNN COXFA4 EXOSC5 POLR3C RBM4 MUS81 KATNB1 TRAPPC5 COPS8 ISG20L2 PSPC1 PRELID3B NDUFB2 ACTR1B UBE2I
STXBP1 UQCR10 TWNK MRPS14 BUB1 METTL17 COASY PLEKHG3 HSF1 ZFP36L2 CHLSN TRAIP GFM1 HOXC10 NDUFB8 TFIP11 SET HSPA14 MRPL9 ZNF217 CIAO2A NPEPPS RBM28 RPN2 COQ7
NAA30 RNPS1 PRKRA NFKBIE MRPS12 MRPS35 MBTPS1 VPS45 LIMS1 TOMM20 TPP2 PFAS ZFP69B RCC1L NOLC1 FBXW11 WASHC5 H2BC6 LARS2 BOLA2 POLD2 AP2M1 SCAND1 SURF6 MKRN1
NMNAT1 SPTSSA NUBP1 FNBP4 NMT1 MANF RHPN1 INTS13 RPL28 EIF3D USP17L5 SRRM2 INO80B DNAJC11 YWHAB PARS2 ZMAT5 EIF4G2 TMX2 SARNP BRCA1 SLC25A26 SETD5 BCDIN3D ACTR5
URM1 SETD1B RBM5 ETFB TIMM44 MED9 POP1 DIPK1A KCMF1 NXT1 BRMS1 CTR9 LTV1 PGM3 NDUFA5 NCKAP1 MRPS9 MFN2 TFAP2C RBMXL1 CCDC59 ZNHIT3 UQCRQ UBA3 ARFRP1
RGP1 H2AC20 COX15 WBP1L VPS8 SEPHS2 CACNB3 PSMB7 MAPRE1 LCE1C RNF20 RPTOR TPH2 PLGLB2 HS6ST1 INTS2 PAXIP1 PDE12 ZFC3H1 MRPS16 MTRNR2L8 TTK PAF1 CPSF3 ACTR10
PRDM10 AHCYL1 SURF1 ATP6V1H SPRTN ARPC3 RPS27 DET1 COG2 NUBP2 MED28 AHR EIF2S2 HK2 RRP9 CYS1 RAB7A ATP5F1E TIMM23 PLRG1 ABHD11 SSBP3 HOXC11 MTERF4 E2F1
INTS8 C3orf38 MRPS7 CHTF8 DHX16 SEC62 CYB5R4 SLC39A5 INTS14 UBE4B FNTA ELOA MED25 EEF1B2 NDOR1 OR4F21 NDUFAF1 PPIH SPDYE2 COX6C SLC3A2 NCOA6 ZNF816-ZNF321P TRMT5 ZNF593
OR1D2 KDM2A UROD TAF1D FARS2 PABIR1 ARHGAP11B ZC3H7A MRPS18B UBA5 GSTT2B ARF6 STON1-GTF2A1L GTF3C6 TBL3 KRTAP5-7 USP17L12 CXXC1 EXOC4 NAA35 MTG2 EEF1G RAB21 YWHAZ MIOS
WDR54 FIP1L1 NASP ZNF789 NSMCE1 E2F6 KLHL11 FARSA UBXN4 SNX32 VRK1 SRRT ZDHHC24 DNTTIP2 IFITM3 ARPC4 HAUS4 TMED2 PDCD6IP BDP1 SPG21 ACACA WDR73 NBPF11 DNAJA1
AIP UNC45A NAA40 ITGB7 CEP68 ANLN CPSF6 RELA TM9SF4 STARD7 RPIA SEC16A DRAP1 SGO1 SUGT1 NDUFA11 RCOR2 PAX3 MAD2L1BP XRCC3 CMTR1 CEP78 ATP5PO OGDH SMARCB1
HMGN2 RPP38 TNNT2 ACTR6 PPARGC1B SDC1 CDC40 PPP1R11 CCNT1 GTF3C1 TSLIG3B ZC3H18 POLQ SRP68 MRPL34 MRPL50 NSD1 DARS2 HJURP PCDH1 TTI2 SP2 CPNE7 BRK1 BANP
RAD51 ESS2 TAF1B MRPL12 KCNA10 POLG OR4D9 MRPS2 TACC3 MICOS10 SERINC3 CTNNBL1 PMVK COQ2 DDX19A ZNF692 DEK RANBP2 PFDN5 SLC35A1 PFDN1 ETV5 QRICH1 OSBP KIFC2
TGS1 PIK3CB SPNS1 YWHAE GLRX3 PPME1 COG1 INS PREB ZNF254 NPIPA5 ST20 H2BC4 VPS35 PES1 TUBA1C PPM1G NOM1 EHMT1 PTMA RPL29 FTSJ3 CSDE1 HAUS8 FBXL12
NSUN4 MARCHF9 NR2C2AP PAICS YTHDC1 H1-3 OR11H1 PAGR1 RAD52 BCS1L HNRNPUL2 ARRB1 ACD ING3 MBTD1 OR2M3 ANAPC5 SETDB1 OR6F1 COG4 EXOC1 RIC8A ELMO2 MRPS18A BICD2
ATP6V1D PHF12 CBLL1 NDUFC1 CRIPTO OVGP1 NPM1 UBE2N SUGP1 THG1L CDC26 FBLIM1 ZCCHC9 PDCL SIN3A OR6C6 MAP1LC3A METTL3 MRPS28 CENPT POLRMT EDAR PEA15 ZNF511 DDX6
ABCG1 TTC4 ZNF687 STRIP1 PSMD9 MRPL51 SLC17A9 NAE1 C2orf69 SPCS2 CBX1 TAF6L NBPF15 SRPRA LSM11 UQCC1 VDAC1 UNC50 NCOA4 TIMM29 UXS1 YAE1 GFER CEP295 RAB6A
MED21 SLMAP LINC03124 SRP19 DHODH NUP62 SYT1 DLG1 CYP27B1 NDUFV2 MRPL19 ZGPAT RBBP6 ATG2A HNRNPR MYO10 STX5 MATR3 MEPCE ATRIP DNAJC8 RNF41 TSC22D2 SP1 TIMCC
POLR3E GON4L CPT1A BSCL2 TXNL1 FAAP20 ACIN1 CLUH NCAPH2 CS

Cells: RVH-421 (Melanoma Cell Line)
Setup: Timecourse, 21 Days
Phenotype: cell proliferation
